PIK3R4 knockdown 96h HEPG2
Homo sapiens, Enrichr library L1000 Kinase and GPCR Perturbations

Set type: genes differentially expressed after knockdown, knockout, mutation or overexpression of the named gene
Resource: https://clue.io/

Up-regulated or higher (300):
SPIDR, PRDM11, ZHX3, REEP2, RPL39L, TRAF2, SLC22A17, ETV3, NSUN7, ADGRE3, ULBP1, ADAM22, RAB2A, KRTAP5-9, KIF25, NTN3, JUN, CPLANE2, TBXA2R, PPARD, LUZP4, DHODH, TBC1D22B, RDH8, CIB2,
CYB561, DOC2A, TBC1D10B, GLP1R, ECE1, MECP2, CHRNA2, PSG1, ABCG4, RAB6A, CFAP74, NMBR, NR4A1, ZNF223, IFNA21, PPP2R5D, PFKFB2, KRTAP5-8, CLCNKB, RAD52, MAGOH2P, S100A5, KCNJ14, TXNRD2, ZNF221,
ST20, ZNF552, KCNQ3, KCNA10, CR1, BTNL3, CDK16, RELA, MC5R, LCOR, TTPAL, PRY, ABHD8, SMG6, PTGIR, NT5M, RASGRF1, LGALS13, POU2F2, ZNF253, ZNF528, RAB4B, GIT2, ERN1, MTNR1A,
KCNC3, ZNF426, NFKB2, MRPS18C, OR1A2, SLC9A7, PROP1, CLOCK, ASIC3, LMO1, ZNF76, ZNF614, SCRN3, MOCS3, NCOR2, AANAT, GTPBP1, TCF20, BMP8B, CYP19A1, THRA, L2HGDH, DTNB, PAX8, CHRNE,
TNR, SAYSD1, DLGAP2, CATSPERZ, BICDL1, OR1F2P, DCAF4, PSG9, CTAGE1, TCL6, ULK4, MAX, KMT2D, LPCAT3, DAB1, BCL2, STMN3, SLC5A5, PDE4A, PIWIL2, MAU2, TRAPPC10, KCNB2, LINS1, ERAP2,
SLC39A9, SPTLC2, SEMA7A, MCM3AP, MYH14, SYT13, IREB2, RIMS2, CRYBA4, MED31, PTPN9, UPF1, RFX1, BIN3-IT1, GPATCH4, PDE6B, PIK3C3, IL23A, NCR2, LRRC75B, ZNF550, TMEM94, MAPK14, RXRB, ZNF132,
TUBGCP4, FRAS1, LILRA1, SP3P, HIF1A, DRICH1, MAPRE3, ZSCAN2, ELMO2, SIPA1L3, ZNF460, CBLB, CBR3, SAMD4B, TLX2, C1orf35, MAPK11, KDM6B, MMP27, OCRL, PAF1, H6PD, TIAM2, PCDHGA1, FMO6P,
GLRA2, ZNF821, NCSTN, BCORL1, RHEB, UBR2, FAM182B, FAM66D, GPR3, BBS10, LOC100131510, OR7E24, FBXO41, ZNF343, STAU1, RECQL5, CROCCP3, PCSK2, ARFRP1, MTHFSD, SIRT3, CRHR1, CAPN10, RFXAP, C2CD2L,
CDH22, ANGEL2, ZFP64, IFT22, PEX16, ACAP2, SH3GL3, DNASE1, EPS15L1, ZFTRAF1, CBFA2T2, UBE3A, SIRPB1, MMP24, PEX14, RAB3GAP2, CCDC25, HTR1F, AQR, SLC13A4, GSTT4, LARP4B, GPR4, DYRK1A, CORT,
ELK1, PRKCQ, EMSY, XCR1, KXD1, PSG3, BAIAP3, MAPK8IP3, CDH20, PCDHGA9, MTMR10, PSG2, MYT1, MRTFA, IKBKB, SUPT7L, NAA40, SLC25A22, CHRNA3, TPMT, ZNF391, OGFOD1, PSME3IP1, IL33R, TRIM3,
PDZD7, C10orf88, ZNF324, ASIP, ELAC1, OR7E156P, CSNK1E, COL19A1, DMC1, KIAA0087, ZSCAN32, ZNF747, CUL4B, ALX3, ARL4D, DRD2, NPVF, GCNT4, CSF2, TAOK3, TTLL5, GRB10, TAF6L, TBX4, NHERF4,
PHF8, CFAP70, SNAI1, DISC1, GPR137, GLTP, SYK, SLC25A17, MYB, HERC4, DNAH3, MED20, SPN, WNT16, RMC1, RBPJL, HDGFL3, WNT11, C10orf95, BTRC, SLC25A30, NGRN, EDA, OR7C1, TAS2R16

Down-regulated or lower (300):
ABCC9, ACHE, ADSL, AGFG2, AGTR2, AHCTF1, ALLC, ANAPC13, ANXA13, ANXA2, ANXA2P3, AP4S1, AP5S1, APEX1, ARHGAP11A, ARPP19, ARSB, ART4, ATAD5, ATF7IP, ATP1B4, ATP8B2, BLOC1S1, BLVRA, BRD8,
BTBD7, C13ORF41, C1QBP, C3, CABP2, CAV3, CCDC106, CCDC134, CCDC144A, CCDC71, CCDC85B, CCR6, CHMP4A, CLCN5, CLN6, CLTA, CMC2, CNGB3, COA7, CPLX2, CPS1-IT1, CRACDL, CREG1, CYBB, DCAF13,
DCLRE1B, DNAJB12, DNAJC8, DOK3, DST, EDDM3A, EEF1G, EIF3A, ENTREP3, EPHB4, ESF1, ETFB, ETV2, FAM120A, FAM186A, FAM204A, FANCA, FASLG, FBXW10B, FEZ2, FOXB1, FOXL1, FOXN1, FRS3, FTL,
GABRR2, GAPDH, GDF15, GLRA1, GNAS, GP6, GPR31, GPR45, GUCA1B, H2AC15, H2AC16, H2BC15, H2BC17, H3-4, H3C8, H4C1, HEATR1, HES2, HEXA, HIC1, HNF1A, HNMT, HNRNPA1, HNRNPA3P1, HOXA4,
HOXC6, HROB, IDH1, IFNA6, IFT122, IGH, IL36R, IMMT, IPO4, ISCA1, ITGA7, ITGAE, ITGB1, JPH2, JRK, KATNA1, KCNC2, KCNK13, KDM4C, KIF24, KIR2DL1, KIR3DL1, KLF12, KLRD1, KTN1,
LAMA1, LAMTOR2, LAP3, LCAT, LDB1, LILRB5, LILRP2, LMAN2, LOC100294145, LPAL2, LRIT1, LRP5L, MAL, MAP2K7, MAPK4, MAST2, METTL17, MIR622, MIS12, MON2, MRAS, MRPL20, MRPL9, MRPS16, MTMR12,
MTNAP1, MTNR1B, MTR, MUC6, MUS81, MYOZ1, N4BP2L2-IT2, NAA50, NACA, NCR1, NDUFAF5, NFX1, NGDN, NIN, NMRK2, NOL10, NOL8, NR2C1, NUBP2, NUDT7, ONECUT2, OR10C1, OSBPL10, OTOF, P2RX2,
PABPC1, PACC1, PARD3, PCDHGC3, PCIF1, PDIA2, PELP1, PGM5, PHF24, PIGO, PIK3C2G, PIK3R4, PIN1P1, PMF1, PPIA, PPIAL4A, PPIL6, PPY2P, PRKCG, PSMA7, PSMB6, PSMD2, PSME1, PSPN, PTGDR,
PTGES3, PVT1, PYCR3, PYHIN1, QPCTL, RAB4A, RAN, RAP2A, RBM34, RBP3, RGS12, RNF7, RPL10, RPL12, RPL13, RPL17, RPL21, RPL27, RPL29, RPL3, RPL30, RPL4, RPL5, RPLP0, RPN1,
RPS12, RPS13, RPS16, RPS18, RPS27, RPS29, RPS3A, RPS6, RPS8, RPSA, SBNO1, SCIN, SDHB, SELL, SEMA3F, SETD2, SFT2D2, SHPK, SIGLEC7, SIGMAR1, SLC14A2, SLC2A4, SLC49A3, SLC5A1, SLC5A12,
SLC7A5, SLTM, SMURF1, SPACA1, SPAG7, SPATA31C2, SPTA1, SSR2, SSTR5, STAB2, TAPT1, TARBP2, TAX1BP3, TCF3, TEX13B, THPO, TIAL1, TINF2, TM9SF1, TMA7, TMEM238L, TMSB10, TOLLIP, TPT1, TRAV8-3,
TRD, TRMO, TSR1, TTC12, TUB, TUBA1B, TUBA1C, UBAP2, UBFD1, UBXN8, UGGT1, UQCR11, VAC14, VENTXP1, VIPR2, WARS2, WNT1, WNT2B, XPO4, XYLB, ZC3H15, ZIC4, ZNF362, ZNHIT1, ZNRF4
